Dimethyl fumarate_NCI-H2122
Homo sapiens, Harmonizome dataset Tahoe Therapeutics Tahoe 100M Perturbation Atlas

Dimethyl fumarate perturbation in NCI-H2122 cell line (Tahoe Therapeutics)

Set type: drug perturbation
Association: gene-drug perturbation associations by differential expression of gene following drug perturbation
Measurement: gene expression by RNA-seq

Increased expression (100):
MYO1E, EZR, FAT1, ATP2C2, GPC6, FN1, LAMC2, GBE1, AKAP12, RORA, SPTBN1, ELL2, ERC1, FLNB, CCNY, VCL, HP1BP3, NALF1, BRWD1, RUNX1, GNPDA1, LAMA4, PLEKHA5, POTEF, SRRM2,
TANC2, HMGA2, MT2A, MSI2, UBR4, MYH9, UBE2E2, DIAPH2, ERRFI1, AKAP13, NHSL1, PPFIBP1, ANO6, MCTP2, PKN2, ERBIN, CAB39, CEMIP, ITPR3, MYO1D, ADAMTS6, EGFR, LRRFIP1, GLS2, TBL1XR1,
NRIP1, PDE4D, MCL1, FAM193A, CAPN2, CD55, TMEM165, ATP11A, PLOD2, SAMD4A, ITGB1, TBC1D5, BNIP3L, TRIO, C1D, PSD3, TCF12, PBX3, ZNF292, JUP, SPRED2, THSD4, RPL37, HNRNPA2B1, BCLAF1,
TAF15, ETF1, SLMAP, RALGPS2, RBM6, PPP3CA, RBMS3, PHF3, SCD, WDFY2, ACTN4, RAD51B, SP3, KDM4C, SMAD3, SBF2, DTNA, SYNGAP1, RABGEF1, TPD52, FNIP1, USP3, TAS2R14, HLA-B, ATP5F1B

Decreased expression (100):
ZC3HAV1 FTL GRB10 B4GALT5 IFIT2 NPEPPS CEACAM5 RSAD2 DSCAM MDM2 TMSB10 IFIT3 SRPK2 RPS19 HSP90B1 IFIH1 HSP90AA1 MAGI2 SAR1A AKAP9 ITCH ERC2 NEBL TXNIP CEACAM6
UBC HSPA5 WARS1 NPTN ZMYM2 SLC38A1 FNDC3A TAX1BP1 KANSL1 OGA USP53 SAMD9 KMT2C RERE KTN1 RBM39 PITPNC1 S100A10 TBCA PDE10A FBXL20 TRA2A RIGI ZNF638 TMEM41B
KIAA1217 GPBP1L1 AFAP1 NAMPT PHF21A CNOT2 CANX PRELID2 GOLGB1 ATOSA AHNAK MGAT5 ARID4B SEC24D FNBP4 S100A6 ZFC3H1 MAPK6 LNPEP ABL2 TOR1AIP2 CD2AP ACVR1 DOCK9 ZNFX1
NEK7 LAMB1 RPS13 GPCPD1 RUFY1 DICER1 DYRK1A CDC42 CAPZA1 H3-3B AFF1 RAB8B PTMA ASAP1 HOOK3 KIAA1671 NCOA7 IFI16 AFF4 ABHD17C DENND4C TANK HIBADH MINDY2 LMAN1
